Organism: Homo sapiens
Source: Harmonizome dataset LINCS L1000 CMAP CRISPR Knockout Consensus Signatures
Set type: gene perturbation
Association: gene-gene associations by differential expression of gene A following perturbation of gene B
Measurement: gene expression by L1000 assay

Increased expression (249):
BAMBI MAGEA3 GAPDH NQO1 DSP IPO13 PLOD2 POSTN CCN3 CYB561 MAGEA12 NPY S100A9 BEX1 COL11A1 HACD1 S100A7 LRRC8D CD74 VCAN ZNF91 TIMM22 RGS4 PERP ETFB
LTF CXCL12 CD320 AZGP1 HLA-DRB1 PRKAR2B C3 CLEC7A SOCS2 TRIB3 ANPEP TOX3 S100A8 NTS GAS1 OPHN1 KYNU IARS2 TFF1 THBS1 SCD5 TDO2 MAP7 FSD1 NNMT
PRTN3 DIPK1A COG7 CDH2 DLK1 LDOC1 TAGLN PAFAH1B3 VAV3 PCP4 GNAI1 AP1S2 HOXB2 CSGALNACT1 GPC1 LRP8 TM7SF2 PLPP2 EREG FAM171A1 IFITM3 SPOCK1 SYNE3 NDFIP1 LEF1
SLC12A8 PYCARD ATP8A1 FGB IFRD2 DHCR7 COL4A5 PLP1 EPB41L4B HMG20B F3 PTPRN2 LRP2 SVIL MYO6 WASHC4 MYLK DCT ARPP19 SMAGP KRT6A UBE2L6 ESR1 CARS2 CD52
GCLM ARHGEF10 EGF S100A12 NPM3 PFKFB3 ZNF331 CYP26A1 LEFTY1 PNMA2 CNPY3 MOCOS TBC1D4 SLC5A6 ALB PEG10 F12 EIF5 TIMP2 PRUNE2 ALDH3A2 GOT2 DPYD RAB3B CNTNAP2
KIF1B CAPN1 NAMPT ESRP2 FMO2 NDUFS1 SFRP1 AGAP1 RPA3 NCK1 PXDN TNNT1 ADIPOQ APOA2 TCL1A MAMLD1 COL5A1 RRAGA L1CAM PRR7 TBC1D16 PROM1 ADGRE1 EML3 FBN2
SERPINA1 SLC2A3 BSCL2 TMEM223 TNPO2 PIEZO2 MYBL2 VSNL1 IRS2 CHGB HSD3B2 FCN1 HOXC6 GNG4 KRT81 AMPD1 TSPO CYC1 MMP8 LOX TARP NFE2L3 ZNF264 MTF2 LOXL2
NPR3 PPP1R1A THBS2 HLA-DRA SLC25A24 FPGS RTN1 TBC1D8B TGFB1I1 C11orf71 KCNN2 PTPRK MEIS2 LIG1 CYBB TMEM14A TNC UBE3C TWIST1 DNMT3B DERL1 ATP2C1 ANXA3 DNASE1L1 DHRS3
NEBL PFN2 AKAP1 LIN28A LGALS2 CES1 ERLIN2 ASB13 AKR1B1 MYB PTPRM KRT10 PCNT MAD2L1 ELOVL5 PCSK1 AP1G2 IRF5 IL7R SLC44A4 GINS1 PIEZO1 SELL PSMD10 CSTA
ARHGEF4 WIPF1 CYP1B1 AIM2 IFI30 DEFA4 CD177 CLGN SERPINB9 EVI2A MKNK2 GGH SMC1A SF3B3 VLDLR TMEM158 CALD1 AMMECR1 RAB31 SLC26A2 GSTA4 USP14 PLIN1 RELN

Decreased expression (249):
MGLL, IFI27, ADAMTS1, CPA3, MNAT1, CFH, SSBP2, NUPR1, PWP1, TMEM100, SULT1C2, DMBT1, PPARG, RBM34, MECOM, FAM107A, MFAP4, VWF, FAIM, MAOB, ASNS, HSD17B2, PPP1R3C, ADIRF, DNM1L,
NDNF, EIF1AY, ISLR, CA2, CDKN2A, EZR, MMP7, VAMP8, TM9SF3, SLC24A3, CXCL2, GLUL, CHAC1, TFPI, HBB, SERTAD2, RGCC, COL14A1, RNASE1, PDLIM1, PAPSS2, TSPAN8, AQP1, SPARCL1, OGN,
DUSP6, ASS1, GRB7, PLPP3, MKNK1, KIAA0040, ST3GAL5, GEM, PTHLH, LIMA1, GSTM3, ADGRG2, PTGDS, PLTP, LAMA2, CX3CL1, KIT, PCSK5, ISG15, RAB11FIP2, EDN3, SFTPC, HERC5, CTSE, MX1,
CXCL1, DEFB1, MT1M, NEDD9, CADM1, SPINK1, CERK, DESI1, PALLD, IFIT1, AUTS2, SORL1, FRY, CSRP3, HOPX, BPGM, ELN, OSR2, ZBED2, TPSAB1, CLEC3B, CLU, CTSW, C4BPA, FBP1,
SLC39A8, GATM, CRIP1, BMPR1A, GPX3, RAPGEF2, PLEKHA5, TSPAN13, RGS13, BTG3, NUSAP1, P2RY14, CALCOCO2, SUSD6, SCGB1A1, ATXN1, ANGPT2, DHRS2, FEZ1, NRIP3, SHMT2, PXDC1, GATA2, VWA5A, ZNF165,
OGA, NRN1, CEBPA, KRT23, ATF4, WAPL, TMT1A, QPRT, ADGRF5, EMX2, KANK2, RBM3, LPCAT1, SEMA3A, ENPP2, NPL, SFTPB, HGF, CAPG, FCGRT, GRAMD2B, SUB1, SELE, SDF2L1, SNAP23,
LAMP1, CH25H, ANOS1, CRELD2, TGFBR2, LPIN2, CXCL3, IL1B, ZEB1, KDM5D, REG3A, HMOX1, ALDH18A1, RPS26, KAT2B, GARS1, IFIT3, NDP, PQBP1, MPZL2, HAPLN1, HSD11B1, CPNE1, FOXF1, KATNA1,
TM6SF1, GPC3, IFI6, PLAAT3, RNASET2, RAPGEF5, LAMP5, APOLD1, PGF, DEPP1, IGF2R, RPL36AL, TBX2, MMRN1, SMAD7, NT5E, SCRG1, FABP1, PIP5K1B, LZTFL1, TRIM8, FYN, ENPEP, TSPAN12, CDH5,
JCHAIN, IL1R1, LMO3, LMO2, AMIGO2, MMP10, AQP4, DHRS11, LTBP2, IGF1, DOCK4, MTCL1, PRPS2, SARS1, SOCS1, C1R, PCOLCE2, XK, SMCHD1, FIP1L1, RGS2, HILPDA, ACKR1, MFAP2, ODAM,
C1QB, EIF6, RNF167, ARID4A, SOBP, HEPH, GALNT6, PSPC1, C1orf54, GARRE1, CLDN5, SUV39H1, LGALS3, ATF5, RUBCN, WDR45, NUDT4, GADD45B, CDIPT, STON1, IFI44, CRTAC1, OCRL, CCL4

Gene list: FAS
Fas cell surface death receptor. The protein encoded by this gene is a member of the TNF-receptor superfamily. This receptor contains a death domain. It has been shown to play a central role in the physiological regulation of programmed cell death, and has been implicated in the pathogenesis of various malignancies and diseases of the immune system. The interaction of this receptor with its ligand allows the formation of a death-inducing signaling complex that includes Fas-associated death domain protein (FADD), caspase 8, and caspase 10. The autoproteolytic processing of the caspases in the complex triggers a downstream caspase cascade, and leads to apoptosis. This receptor has been also shown to activate NF-kappaB, MAPK3/ERK1, and MAPK8/JNK, and is found to be involved in transducing the proliferating signals in normal diploid fibroblast and T cells. Several alternatively spliced transcript variants have been described, some of which are candidates for nonsense-mediated mRNA decay (NMD). The isoforms lacking the transmembrane domain may negatively regulate the apoptosis mediated by the full length isoform. [provided by RefSeq, Mar 2011] (NCBI Entrez Gene Database, 355)
Link: https://ncbi.nlm.nih.gov/gene/355
